# Penitrem-A

Organism: Homo sapiens
Source: Enrichr library LINCS L1000 Chem Pert Consensus Sigs
Set type: genes differentially expressed after treatment with a drug or compound
Resource: https://maayanlab.cloud/sigcom-lincs/#/Download

Up-regulated or higher (240):
ABCA8, ACADVL, ADGRL2, AEBP1, AGAP1, AHNAK2, AK1, AKAP9, AKR1B1, ALDH3A2, ANXA10, AOX1, ASNS, ASS1, ATP2A3, AURKB, AXL, BGN, BMI1, BNC2, C1R, C2CD5, CALCA, CCDC86, CCL8,
CD14, CD320, CD55, CDC45, CDH11, CDK11A, CDK5RAP3, CHAC1, CHI3L1, CHORDC1, CILP, CLPX, CNPY3, COL10A1, COL16A1, COMP, COMT, CPB1, CREB1, CSRP1, CTPS1, DCN, DDIT3, DDR2, DDX11,
DDX39A, DEGS1, DKC1, DLC1, DLG1, DNAJA3, DNAJC11, DPP4, DYNC1LI2, EDRF1, ESR1, EXPH5, EXT1, FAP, FASTKD1, FBXW12, FLRT2, FMOD, FOXD1, FST, FUT1, FUT8, GAPDH, GLS, GSAP,
GSTA4, GSTT1, HAUS2, HAUS7, HERPUD1, HMGCS1, HOXC10, HOXC6, HSPA9, HTRA1, IDH3A, IFI44L, IFRD2, IGF1, IPO9, IRAK1, IRS1, ITPR3, KAZN, KIF5B, KLK10, KLK11, LAMP5, LARP4, LGR4,
LONP2, LPIN1, LRP8, LRRC15, LUC7L3, MAGEA4, MAMLD1, MAOB, MAP4K5, MAPK8IP3, MCM7, MED1, MLPH, MPDZ, MPPED2, MS4A6A, MT1E, MTHFD2, MTRR, NAV3, NBPF10, NCALD, NFATC3, NNMT, NOP2,
NOP56, NOTCH1, NOTCH2, NOTCH2NLA, NPTX2, NUPR1, NVL, NXF1, NXN, OBSL1, OGT, OXA1L, P3H2, PARP12, PARVA, PAWR, PAXIP1, PDGFRA, PDGFRL, PDZRN3, PHACTR2, PILRB, PLAT, PLCB3, PLS3,
PNKP, PNN, POLE2, POLR3B, POLR3K, POSTN, PPFIBP1, PPP2R5E, PRAME, PRPF3, PRR11, PRRC2C, PTPRE, PTPRN2, PUM3, PUS7, PWP1, PXDN, PYCR1, RABGGTB, RANGAP1, RBCK1, RBM48, RBM6, RFTN1,
RHOBTB3, RPL10, RRBP1, RUFY3, RUNX1, RUNX1T1, RUVBL1, SCG5, SDF2L1, SERPING1, SFRP4, SH3BP4, SHMT2, SHOX2, SLC20A1, SLC29A1, SLC2A6, SLC35D1, SLC38A1, SLC39A14, SLC43A3, SLC46A3, SLC4A2, SLC7A1, SLIT2,
SLTM, SMC1A, SNRNP70, SRM, SRPRA, SRRT, SRSF10, ST6GALNAC5, STAG2, STIMATE, STIP1, SUPV3L1, SYNJ2, TARDBP, TENM1, THBS2, TIMM22, TIMP1, TM4SF1, TMEM147, TMEM176A, TMEM176B, TOMM40, TRIB3, TRIM36,
TTC17, TWIST1, U2AF2, UBE2S, VCAM1, VNN1, WASL, WSB1, XAF1, XBP1, YME1L1, ZBTB20, ZNF146, ZNF160, ZNF83

Down-regulated or lower (246):
A2M, ACYP2, ADAT1, ADD3, ADM, AFP, AHSP, AKAP7, ALAS2, ALCAM, ALDH5A1, ANXA1, AP3S1, APOH, AQP1, AQP3, AREG, ARHGAP6, ARL3, ATF3, ATP1B3, ATP5PD, ATP6V1G1, BLVRB, BMP4,
BNIP3L, BTG2, C5AR1, CA2, CAMK2N1, CARMIL1, CAST, CAVIN2, CD27, CD52, CD59, CDC42, CDKN1A, CENPU, CFD, CHMP6, CKB, CLCA2, CLDN8, CLIC3, CLU, CMPK1, CNN3, COCH, COG7,
COX4I1, COX5B, COX7B, CPA3, CRIP1, CSGALNACT1, CSRP2, CSTA, CTSV, CX3CL1, CXADR, CXCL2, CXCL8, CYP4B1, DAXX, DCUN1D1, DDB2, DEFB1, DHRS3, DHTKD1, DKK1, DLK1, DMTN, E2F2, EEF1A2,
EFCAB14, EIF2S3, EPB42, EREG, F3, FABP1, FABP4, FAM107A, FAM131A, FAM171A1, FGB, FGF13, FGFR3, FKBP5, FSCN1, GABARAPL2, GDF15, GDF3, GGH, GIMAP4, GLUL, GM2A, GNAS, GNG7, GPC3,
GPR183, GPRC5A, GPRC5B, GRB7, GSDME, GSTO1, HBB, HBD, HEY1, HIGD1A, HLA-DQA1, HSBP1, HSD11B2, HSDL2, HSPA2, ID1, ID3, ID4, IFNGR1, IFT25, IL2RG, IL7R, JAG1, KLF2, KRCC1,
KRT13, KRT20, KRT23, KRT5, LAMP3, LBH, LDB3, LDLRAP1, LGALS3, LITAF, LRRN3, LTBP1, LTF, LY75, MAFF, MAP1LC3B, MAP2K6, MARCKS, MDK, METRN, MFAP3L, MLF1, MMD, MS4A1, MXI1,
MXRA7, NDN, NDUFB5, NEBL, NEDD9, NGRN, NLRP2, NME4, NR4A3, NRGN, NTRK2, NUDT4, OLFM4, PADI2, PBX1, PCOLCE2, PDE4B, PF4, PFDN5, PFKFB3, PHYH, PIP, PLIN2, PLIN3, PPBP,
PPOX, PPP1R16B, PRKCA, PRKCQ, PRPF4, PRPS2, PRR15L, QDPR, RAB13, RASSF2, RCAN1, RGCC, RGS2, RHOB, RNF141, RPS26, S100A9, S100P, S1PR1, SAT1, SCGB1A1, SEC62, SELENOP, SELL, SERPINB5,
SERPINB6, SERPINB9, SERPINI1, SH3BGR, SH3BGRL, SH3YL1, SIK1, SIRT3, SKP1, SLC15A2, SLC22A4, SLC35E3, SLC4A1, SLC6A8, SNAP25, SNCA, SORL1, SPARC, SPRR3, ST6GAL1, STOM, STXBP2, TAL1, TBL1XR1, TBX2,
TCL1A, TF, THBD, TMT1A, TNFAIP3, TNFAIP8, TNFSF10, TUBA1A, TUBB2A, TXNDC9, TYRP1, UQCRH, VAMP8, VWF, YPEL5, YWHAZ, ZBTB16, ZBTB18, ZFP36L2, ZNF274, ZNF395
